Gene set: Nmumg Tgf-Beta 2Apb Treatments GSE98596 2
Species: Mus musculus
Database: Enrichr library RNAseq Automatic GEO Signatures Mouse
Study: GSE98596
Set type: genes differentially expressed between conditions of a GEO RNA-seq study

Up-regulated or higher (250):
Abcf2, Abtb3, Acsbg1, Actb, Acvr1, Adarb1, Add2, Adprh, Adss1, Ahnak, Aif1l, Ajuba, Ak1, Akr1b1, Amotl2, Ankrd1, Ankrd13b, Anxa8, Apbb2, Arl2, Arl4c, Atg9b, B4galt1, Bmp1, Cald1,
Capg, Cav1, Ccbe1, Ccdc9b, Ccn2, Ccn4, Ccnd1, Cd109, Cd276, Cdh2, Cdk5r2, Cdkn2b, Chst11, Cited2, Ckap4, Cnn2, Cnn3, Cnnm4, Col12a1, Col18a1, Col5a1, Cpe, Cpne8, Creb3l1, Cryab,
Ctse, Ctsl, Cttnbp2nl, Ctxn1, D630003M21Rik, Dcbld2, Ddit4, Dusp18, Dusp4, Dzip1l, Eef1g, Egfr, Ehd1, Eml1, Enah, Eno3, Epb41l2, Ercc1, Ext1, F2r, Fbln2, Fbxo32, Fgd3, Flna, Flnb,
Foxq1, Fpgs, Frmd6, Fst, Furin, Fxyd5, Fzd1, Fzd2, Gab2, Gadd45a, Gadd45g, Galc, Gart, Gdpd5, Gfra1, Gjb3, Gjb4, Gldc, Gm19680, Gpc1, Gsn, Heatr5a, Hip1, Hk2, Hmga2,
Hs6st2, Hspg2, Iffo2, Igfbp3, Igfbp7, Igsf11, Insyn1, Irf2bpl, Isg20, Itga5, Itpripl2, Ivl, Jag1, Kctd5, Klf9, Klhl26, Krt18, Krt8, Krt8-ps, Lamb1, Lamb3, Large1, Lfng, Lhfpl2, Lif,
Lims2, Llgl1, Lmcd1, Lrp11, Lrp12, Lrrc59, Lrrc8c, Lrrk1, Mab21l4, Map3k20, Mast4, Med13l, Mfhas1, Mmp14, Mpzl1, Mras, Mrtfa, Msn, Mybbp1a, Myh9, Myo7a, Nav1, Ncam1, Nectin1, Nhp2,
Nhsl1, Nin, Nkain1, Nme2, Myc, Nop56, Npc1, Nrep, Nrp2, Nsmce3, Nupr1, Odc1, Olfml2b, Paox, Parvb, Pcdh1, Pcdh7, Pdlim7, Phldb3, Piezo1, Pim1, Pitpnc1, Pkhd1, Pla2g4a, Plaat3,
Plekha2, Plekho1, Plin2, Pls3, Pmepa1, Pmm1, Polr1a, Porcn, Ppa1, Ppp1r13l, Ppp1r18, Prmt2ip, Ptp4a3, Ptprn, Ptrh1, Pus7, Pxdn, Tns1, Rab11fip5, Rdh10, Rhob, Rhoq, Rnf19b, Rrp12, Rrs1,
Rusc2, Sac3d1, Scx, Sdc3, Serpinb9b, Serpine1, Setd7, Sh3bp2, Sh3glb1, Sh3kbp1, Shroom4, Slc20a1, Slc20a2, Slc27a1, Slc35e4, Slc46a1, Slc4a8, Slc7a6, Smad7, Smox, Smr3a, Sorcs2, Sphk1, Spsb1, Srgap3,
Tbc1d1, Tbl3, Tead2, Tenm4, Tgfb1, Tgif1, Thbs1, Tmsb4x, Tnfrsf1b, Tnk2, Tnnt2, Tsc22d1, Tsku, Tspo, Tuba1a, Tubb6, Uck2, Unc13a, Unc5b, Usp43, Uts2b, Vash1, Wnt7b, Zeb2, Zyx

Down-regulated or lower (250):
Idh1, Cyb5a, Agmo, Cp, Gsta4, Abcc3, Afp, B4galt6, P2rx4, Myo6, Arhgap18, Herpud1, Hadh, Cpn1, Pnkd, Scd2, Anks4b, Proc, Id1, Map3k1, Agfg1, Anxa4, Srebf1, Entpd5, H6pd,
Rhpn2, Ubqln2, Thsd4, Atp1a1, Tgm2, Gm26992, Sord, Saa3, Cmpk1, Nherf1, Lgals9, Tmem164, Cfi, Tmt1a, Cystm1, Wwc1, Niban1, Calml4, Ptgr2, Adgrl2, Ube2h, Mlph, Slc26a2, Glod5, Igsf8,
Atp2b1, Phyh, Ehf, Akr1c12, Klhl13, Acsl4, Mindy2, Slc16a10, Ptprf, Susd6, Amacr, Pafah2, Itga1, Ikbke, Tonsl, Bicdl1, Stt3b, Ggcx, Sh2d4a, Eps8l2, Slc35f5, Hdac5, Dqx1, Hps4, Galns,
Slc16a12, Cryz, Soat2, Acat2, Abca3, Cpm, Akap13, Hpx, Cyp4b1, Pld1, Nudt4, Nt5c3, Tspan9, Kifc3, Rnf128, Cnp, Itgb4, Akr1c13, Hs6st1, Cmtm8, Suclg2, C4b, Cgnl1, Me1, Plekha6, Ifngr2,
Myh14, Aplp2, Vil1, Fgf1, Serpina1a, Acer3, Rida, Itih2, Chchd10, Ralgapa2, Il13ra1, Pnrc1, Ivns1abp, Prox1, Apbb1, Khk, Cab39, Cdk19, Fgd4, Mgst2, Dnajc10, Cyp2c68, Phf1, Aldh1a1, Serpina1c,
Slc7a7, Pdk1, Ldhd, Lbp, Crot, Llgl2, Nagk, Trf, Nedd4l, Lratd2, Gabarapl1, Dop1b, Ticam1, Slc39a4, Hdac7, Lgr4, Zfp704, Amot, Ctnnb1, Lgals2, Onecut2, Kank1, Nostrin, Pts, Trim2,
Myo1d, Shroom3, Vsig1, Manba, Stat3, Plcl2, Lgals4, Cat, Crebl2, Gk, Pcx, Magi1, Akr1c19, Tns2, Slco2a1, Vnn1, Cutal, Tmbim4, Cdhr2, Slc3a1, Mpp7, Cyp2c65, Lcn2, Pls1, Plcxd2,
Jak3, Ctdspl, Lyplal1, Arhgef16, Spint2, Gc, Jade1, Peli1, Fga, Cln6, Serpina1e, Glud1, Acsl5, Gimd1, Tcp11l2, Fjx1, Gramd1b, Alcam, Rassf3, Gm5537, Aldh6a1, Pten, Raph1, Psd3, Tmbim6,
Spon2, Abcc2, Abhd14b, Bphl, Pros1, Tspan8, Acadm, Vsig10, Pcyt2, Zhx1, Mgst1, Gpt2, Cirbp, Sprr2a2, Tmem151a, C4bp, Plekhh1, Dsg2, Cd82, Cfb, Crebrf, Ccl20, Psat1, Sft2d2, Acox1,
Gm38393, Tgoln1, Mpst, Nherf2, Serpina1b, Slc67a1, Oxct1, Naip2, Myo15b, Enpp5, Tpk1, Plgrkt, Arhgap11a, Fam20a, Cgn, Lamb2, Iqgap2, Fzd5, Man1a, Sytl2, Sgk3, Cyp3a13, Anxa13, Klc4
